# Duchenne Muscular Dystrophy Down-Regulated Genes In Human Skeletal Muscle GSE86356

Organism: Mus musculus
Source: Enrichr library HDSigDB Mouse 2021
Set type: gene signatures collected for Huntington's disease research
Resource: https://www.hdinhd.org/

Genes (819):
Aadacl3, Abca12, Abcb10, Abcd3, Acad8, Acer1, Acss2, Actr1a, Actr8, Adad1, Adam18, Adamts17, Adgra3, Adgrf1, Afg2b, Afm, Agr3, Ahctf1, Ahsg, Akap14, Akr1d1, Aldh3b1, Aldh3b2, Alkal1, Alkbh1,
Alox12b, Alpi, Ambn, Amer3, Amtn, Anapc10, Anapc5, Ankrd60, Apcs, Apoa4, Apobec1, Aqp8, Arel1, Arfgap2, Arfgef2, Arl1, Arl14, Arl14epl, Armc1, Armh3, Ash1l, Asic5, Asxl2, Asz1, Atg16l1,
Atg2b, Atp6v1g3, Atxn3, B3gnt3, Babam2, Barhl2, Barx1, Bcas3, Bfar, Birc6, Bmp15, Bnip5, Bpifa3, Bpifa5, Brca1, Brd7, Brdt, Brwd1, C1ql2, C8b, Caap1, Cabs1, Cacng2, Cacng5, Cacng7,
Calm2, Calm3, Calr3, Capsl, Cars2, Casp14, Cbx1, Cby2, Ccdc172, Ccdc186, Ccdc187, Ccdc42, Ccdc47, Ccer1, Cck, Ccl25, Cct3, Cct4, Cd164l2, Cd200r3, Cd300ld4, Cd300lf, Cdc123, Cdh16, Cdk5r2,
Cdyl, Ceacam18, Ceacam2, Celf5, Cep170, Cep97, Ces5a, Cetn1, Cfap126, Cfap99, Cfc1, Cfhr1, Chat, Chm, Chml, Chmp2b, Chmp3, Chrm1, Churc1, Cib3, Cibar2, Cistr, Cldn22, Cldn24, Cldn6,
Cldn8, Clint1, Clk4, Clns1a, Clps, Cnep1r1, Cnga2, Cngb1, Cog8, Col17a1, Commd7, Crbn, Creb3l3, Crhr1, Crisp4, Crnn, Cryba4, Crybb3, Crygc, Csn2, Csn3, Csnk1a1, Csnk2b, Cst9, Cstl1,
Ctcf, Ctrb1, Ctse, Cwc27, Cylc1, Cylc2, Czib, Dap3, Dapl1, Dazl, Dbx1, Dcaf12l1, Dcaf12l2, Ddx20, Ddx46, Defa31, Derl1, Dhrs2, Dhx30, Dhx35, Dhx57, Dll3, Dlx2, Dmrt1, Dmrtc1a,
Dnajb3, Dnajc7, Dnajc9, Dnmt3l, Dntt, Drd3, Dsg4, Dydc1, Dynap, Dynll2, Ecd, Egr4, Eif1ad, Eif2ak1, Eif2d, Eif3b, Eif3m, Eif4e, Emc7, Entpd5, Epb41, Epg5, Epyc, Eras, Ercc6,
Etv3l, Exoc3, Exosc8, Eya3, F9, Fabp12, Fads2b, Fads6, Fam120a, Fam187b, Fam204a, Fam220a, Fars2, Fbxo28, Fbxo38, Fbxo42, Fbxw11, Ferd3l, Fetub, Fev, Fezf2, Fga, Fmr1nb, Fnip1, Foxb1,
Foxb2, Foxe3, Foxg1, Foxi1, Foxj1, Foxq1, Foxr1, Foxr2, Ftmt, G3bp1, Gabra1, Gabrg2, Gabrr3, Gal3st2c, Galm, Galntl5, Ganc, Gast, Gata4, Gba2, Gdf2, Gfra4, Gfy, Ggnbp1, Gigyf2,
Gja8, Gkn2, Gle1, Glt6d1, Gm5414, Gnat3, Gngt1, Gp9, Gpank1, Gpat4, Gphb5, Gpn1, Gpr119, Gpr139, Gpr25, Gpr33, Gpr50, Gpr6, Gpx5, Grp, Grxcr1, Gsc2, Gsta13, Gstk1, Gsx1,
Gsx2, Gtf2e1, Gtf2ird2, Gtf3c3, Gtpbp4, Guca2b, Gzf1, H2bw2, Hand1, Hdgfl1, Heatr6, Helz, Herc2, Higd1c, Hinfp, Hmgb3, Hmgb4, Hmx2, Hnf1b, Hnrnpc, Hs3st4, Hsbp1, Hsfy2, Hspa14, Htr5a,
Hymai, Ice1, Idh3g, Ifna14, Ifne, Ifnl2, Igfl3, Igll1, Il17a, Il1a, Il1f10, Il22ra2, Il3, Il36g, Il36rn, Ildr1, Imp4, Impdh2, Iqcf1, Irs4, Isx, Itih1, Itln1, Iws1, Izumo1r,
Izumo3, Jmy, Jpx, Kat6b, Katna1, Kcnk10, Kctd2, Kdm1a, Kir3dl1, Kirrel2, Kiz, Klf17, Klhdc10, Klhl1, Klhl7, Klk12, Klk13, Klk1b3, Klk5, Kncn, Kprp, Krt13, Krt2, Krt33a, Krt35,
Krt36, Krt4, Krt71, Krt72, Krt73, Krt74, Krt75, Krt77, Krt78, Krt82, Krt9, Krtap1-4, Krtap10-30, Krtap10-4, Krtap16-1, Krtap17-1, Krtap2-21, Krtap24-1, Krtap26-1, Krtap29-1, Krtap3-2, Krtap9-21, Lactbl1, Lars2, Ldlrad1,
Lect2, Lemd1, Lhb, Lhx3, Lhx5, Lig3, Lman1, Lonp2, Lrcol1, Lrit1, Lrit2, Lrrc3c, Lsm4, Lypd4, Lyzl6, Madd, Magea6, Magea9, Mageb4, Malt1, Mapkapk5, Marchf7, Mark3, Maz, Mbd1,
Mbd3l2, Mbd4, Mbl2, Mc2r, Mcat, Mcidas, Mdn1, Med11, Med21, Mef2a, Meig1, Metap1d, Mettl5, Mfn1, Mgat4d, Midn, Mir378a, Mir670hg, Mllt6, Mmab, Mmd2, Mmp10, Mmp3, Mocs3, Mos,
Mptx1, Mrgprb3, Mrpl10, Mrpl17, Mrrf, Ms4a15, Ms4a18, Msgn1, Msl3, Mterf4, Mtfr1, Mtm1, Mtmr10, Mto1, Naa25, Naca, Nadk2, Nanos2, Nanos3, Narf, Nbl1, Nccrp1, Ncoa1, Ncor1, Ndufaf3,
Nemf, Neu2, Neurod1, Neurod4, Neurod6, Neurog3, Nfrkb, Nkap, Nkx1-2, Nkx2-2, Nkx2-3, Nkx2-4, Nkx2-6, Nlrp5, Nms, Nol10, Nol11, Nol9, Nom1, Nox1, Nphs2, Npy, Nr1h4, Nr2c1, Nr2e1,
Nrbp1, Nrde2, Nrtn, Nt5c1b, Nup133, Nup43, Nxf7, Nxph1, Nyx, Obp2a, Obp2b, Oc90, Odam, Odf1, Ofcc1, Oosp2, Oprm1, Otol1, Otop1, Otop3, Otp, Otud6a, Otx1, Ovol1, Ovol3,
Oxr1, Pa2g4, Padi1, Padi6, Paics, Pard3, Pax2, Pax4, Pbxip1, Pcmtd2, Pcp2, Pcyt1a, Pdcd2, Pde6h, Pdilt, Pdx1, Pdxdc1, Pdyn, Pex1, Pggt1b, Pgk2, Pglyrp2, Pglyrp3, Pglyrp4, Phox2b,
Pigu, Pip5k1a, Pithd1, Pklr, Plscr1, Plscr5, Plut, Pmch, Pnliprp1, Polr3a, Polr3gl, Pom121l12, Pom121l2, Pou3f4, Pou4f2, Ppm1g, Ppp1r11, Ppp1r14d, Ppp2r5c, Prdm12, Prdm13, Prdm9, Prkaca, Prm2, Prorp,
Prpf18, Prr27, Prr36, Prss22, Prss38, Prss3l, Psmb2, Psmb3, Psmc6, Psme3, Psme3ip1, Ptp4a2, Pum1, Pyy, R3hcc1, R3hdm2, R3hdml, Rab3gap1, Rab6a, Rad21, Ralgapa1, Ralgapa2, Raly, Rax, Rbbp4,
Rbbp7, Rbm15, Rbm17, Rbmx, Rbmxl1, Rbmxl2, Rbpjl, Rbsn, Rc3h2, Rcn2, Reep5, Reg3b, Reg3g, Reg4, Rev1, Rgl2, Rgp1, Rhbg, Rho, Rhoq, Rhov, Rimbp3, Rln3, Rnase9, Rnaseh1,
Rnf168, Rnf212b, Rnf225, Rpe, Rpl14, Rps6ka2, Rraga, Rtraf, Rxfp2, Saa4, Sap18, Sarnp, Saxo5, Sbsn, Scgb1c1, Scmh1, Sco1, Scp2, Sdhaf2, Sec13, Sec14l3, Selenot, Selenov, Serpina12, Serpina6,
Serpina9, Serpinb11, Serpinb7, Set, Setd6, Sftpc, Sfxn1, Shcbp1l, Shisal2b, Skor2, Slamf9, Slc12a6, Slc17a4, Slc18a1, Slc22a6, Slc2a7, Slc32a1, Slc34a1, Slc34a2, Slc35d3, Slc35e1, Slc35e3, Slc47a1, Slc6a14, Slc6a15,
Slc7a14, Slc9a6, Slurp1, Smc6, Smg5, Smr3a, Smug1, Snora62, Snora64, Snord33, Snrpb2, Snx24, Sox1, Sox14, Sp8, Spaca5, Spag9, Spata16, Spg7, Spink4, Spint4, Spmap2, Spmip10, Spmip7, Spo11,
Spop, Sra1, Srp14, Sstr3, Sstr4, Stx8, Sult1e1, Sumo3, Syngr4, Synpr, Syt3, Taar1, Taar2, Taar5, Taar9, Tagln3, Tbc1d14, Tbc1d8b, Tchhl1, Tekt1, Tekt4, Tent5d, Terb2, Tert, Tex13b,
Tex44, Tex46, Tex47, Tfap2b, Tfap2d, Tfdp1, Tfdp2, Tgm7, Them4, Thrap3, Tlk2, Tlx2, Tmco5b, Tmem151a, Tmem190, Tmem200c, Tmem202, Tmem205, Tmem207, Tmem210, Tmem212, Tmem225, Tmem235, Tmem265, Tmem89,
Tmem95, Tmprss11e, Tnks, Tnp2, Tnpo3, Tomm20l, Top2b, Tor1aip2, Tpte, Trappc11, Trappc2l, Trappc8, Trav11, Trav16d-dv11, Trav6-7-dv9, Trav6d-5, Trav7-4, Trav7n-6, Trbv31, Trh, Trim40, Trim43c, Trim60, Trip12, Trmt11,
Try5, Tstd2, Ttbk2, Ttc21b, Ttll8, Tunar, Txnl4a, Tyw2, Ube2a, Ube2g2, Ube2h, Ube2l3, Ube2u, Ubox5, Ubqln1, Ubr1, Ubtfl1, Ugt2a2, Ugt2a3, Ulbp1, Unc93a, Upk2, Urad, Ush1g, Usp16,
Utf1, Vax1, Vcpip1, Vgll1, Vpreb1a, Vps13d, Vps25, Vps29, Vps50, Vps52, Vrtn, Wapl, Wdcp, Wdr13, Wdr26, Wdr33, Wdr5, Wdr83os, Wfdc11, Wfdc8, Wfdc9, Wnt3a, Wt1, Xrcc5, Xrcc6,
Yipf6, Ypel2, Ythdf1, Ywhag, Zbtb25, Zcchc8, Zdhhc5, Zfand6, Zfyve1, Zg16, Zhx3, Znhit3, Znrf4, Zpbp, Zpbp2, Zscan29, Zscan30, Zscan5b, Zswim2

Study: GSE86356
